# Overloading Muscs GSE135903 1

Organism: Mus musculus
Source: Enrichr library RNAseq Automatic GEO Signatures Mouse
Set type: genes differentially expressed between conditions of a GEO RNA-seq study

Up-regulated or higher (250):
Abca8a, AC152063.15, Ackr3, Adamts1, Adarb1, AI846148, Aldh2, Amd1, Apoe, Por, Arid5b, Arih1, Arl13b, Arl4d, Asb5, Atf3, Atf4, Atf5, Atl2, Atp1a2, Auts2, Bag3, Baz1a, BC005561, Bcl3,
Bicral, Birc3, Bmp2, Btg1, Btg2, Camk2n1, Casp4, Ccl2, Ccnl1, Cebpb, Cebpd, Cfh, Chat, Chd2, Chodl, Chp1, Chrdl2, Clcf1, Clmn, Clmp, Cltb, Col15a1, Coq8b, Cp, Creb5,
Crem, Csnk1d, Csrnp1, Cxcl1, Cxcl2, Ddx3x, Ddx3y, Ddx5, Dennd2a, Dnajb1, Dnajb6, Dpt, Edn3, Egr1, Lbp, Eif1, Eif5, Ell2, Emp1, Enpp2, Erfe, Errfi1, Etf1, Ets2, F2r,
Fam53c, Fgf9, Fgfr1, Flnc, Flrt1, Flvcr1, Fmo1, Fos, Fosb, Fosl2, Fus, Gadd45b, Gal, Gas1, Gbp2, Gdf15, Gem, Gfpt2, Glul, GM10800, Gm37102, Gm7609, Gna13, Gpx3, Gsn,
H2-D1, H2-K1, H2-Q4, Has1, Helz2, Hipk3, Hmcn2, Hmox1, Hnrnph1, Homer1, Hsp90aa1, Hspa1a, Hspa1b, Hspa5, Htra3, Ier2, Ier3, Ier5, Ifrd1, Ikzf4, Il11ra1, Il17ra, Ilkap, Ints6l, Iqgap2,
Irf1, Irf8, Irs2, Itih5, Jmjd1c, Junb, Jund, Kdm6b, Klf4, Klf9, Litaf, Ltbp4, Maff, Mafk, Mat2a, Medag, Mknk2, Mlxip, Mpp7, Msc, Msl2, Mt1, Mt2, Myd88, Myo7a,
Ndrg1, Ndufb2, Neu2, Nfat5, Nfkb1, Nfkbia, Nfkbiz, Nlgn2, Noct, Myc, Nop58, Notch3, Nppc, Nr4a1, Nr4a2, Nr4a3, Nufip2, Id3, Osgin1, Pakap, Pcf11, Pde1c, Pde3a, Pde4b, Pdk4,
Peli1, Pex5, Phldb1, Pim1, Plagl1, Pmepa1, Pnrc1, Ppp1r15a, Prkab2, Prkx, Ptbp1, Ptp4a1, Ptx3, Pvr, Pxdc1, Rarres2, Rhoj, Rnd3, Zfp36, Rora, Samd15, Sf3b1, Sgip1, Sgms2, Slc10a6,
Slc38a2, Slc39a14, Slc41a1, Slc43a3, Slc5a3, Slc66a2, Slc7a8, Slco2a1, Slx1b, Smarca2, Sowahc, Spaca6, Spag9, Spsb1, Sqstm1, Srrm2, Srsf5, Srxn1, Stat3, Stk40, Sympk, Tcim, Tenm4, Tfpi2, Tgfbr3,
Thap6, Thbs2, Tmbim1, Tnfaip6, Tnfrsf12a, Top1, Tra2a, Trib1, Tsc22d2, Tshz2, Txnrd1, Uap1, Ubap2l, Ubc, Ubn1, Ulk1, Uty, Vamp2, Vegfa, Wnt4, Wsb1, Zbtb20, Zbtb35, Zfp36l1, Zhx3

Down-regulated or lower (250):
Acot7, Acta1, Acta2, Actc1, Ahnak2, AI467606, Aif1l, Alox5, Amacr, Ankrd1, Ano5, Anp32b, Anxa1, Anxa2, Arl4c, Arpp21, Asf1b, Aspm, Atp5mc3, Atp6v1d, Banf1, Basp1, Bcl2l1, Bhlhe41, Bola3,
C1qbp, C1qtnf3, Cacng1, Cap2, Capn6, Casp8, Casq2, Cbx3, Cbx8, Ccdc141, Ccna2, Ccnb1, Ccnb2, Ccng1, Cd44, Cd74, Cdc45, Cdk1, Cdk4, Cdk5r1, Cdk6, Cdkn3, Cenpa, Cenpm, Cenpn,
Chd3, Chrna1, Cks1b, Cks2, Clns1a, Cnih1, Col1a2, Cops6, Cox17, Cox5a, Cox6b1, Cox7b, Ctrb1, Dclk1, Ddah1, Dpysl3, Dut, Dynlt1a, Dynlt1c, Dynlt1f, Ecrg4, Ect2, Ehd4, Eif4ebp2, Elp2,
Eno1, Erhrt-ps, Espl1, Fscn1, Gapdh, Gata2, Gatm, Glrx5, Cycs, Gm43712, Gmnn, Gpc1, Gpx1, Gstp2, Gtse1, H2-Aa, H2-Ab1, H2-Eb1, Helq, HIST1H2AP, Hmga2, Hmgn2, Hspb8, Igf2, Igfbp5,
Igfbp7, Incenp, Iqsec3, Itga7, Kank2, Kctd10, Lbh, Lgals1, Lgals3, Lmnb2, Lmo7, Lpar3, Lrrc17, Ly6e, Macf1, Map3k20, Mapk6, Mdh2, Med30, Mef2c, Melk, Mest, Mgp, Mif, Mlec,
mt-Nd6, Mtap, Mtmr2, Mustn1, Mybph, Myl1, Mylpf, Mymk, Myog, Naa20, Ncapd2, Ndc80, Ndufa8, Ndufc2, Neb, Nek2, Nes, Nosip, Nr2f2, Nrp1, Nup93, Orai1, Pafah1b3, Pbk, Pbrm1,
Pclaf, Pdgfa, Pf4, Pgam1, Pgk1-rs7, Pip4p2, Pkig, Plk1, Plod2, Plxna1, Pmaip1, Pmf1, Pno1, Popdc3, Postn, Ppia, Ppic, Ppp1r14b, Prune2, Psat1, Psma2, Psma4, Psma5, Psmd14, R3hdml,
Rab31, Racgap1, Ranbp1, Rbm24, Rbm3, Rcc2, Retnla, Rin1, RP24-545I11.1, Rpl41, Rps27l, Rrm2, Runx2, S100a11, S100a4, S100a6, Sae1, Scd2, Sdhaf4, Serpina3n, Serpinf1, Sgo2a, Spp1, Sh3bgrl3, Sh3glb1,
Ska1, Slc25a4, Slc25a5, Slc29a1, Slc35a5, Slc44a2, Snrpe, Spg21, Srpk3, Stmn1, Styxl2, Sulf2, Surf4, Svbp, Svil, Tbcb, Tmem176a, Tmem176b, Tmpo, Tmsb10, Tmsb4x, Tnc, Tnnc2, Tnni2, Tnnt2,
Tnnt3, Tns3, Top2a, Tpi1, Tpm1, Tpm2, Tpx2, Trim47, Troap, Trp53i11, Tsc22d1, Ttn, Tuba1a, Tuba1b, Tubb5, Tufm, Txn1, Uqcrfs1, Uqcrq, Vasp, Vdac1, Vim, Vma21, Ybx1, Zbtb18

Study: GSE135903
